Organism: Homo sapiens
Source: Harmonizome dataset LINCS L1000 CMAP Signatures of Differentially Expressed Genes for Small Molecules
Set type: small molecule perturbation
Association: gene-small molecule associations by differential expression of gene following small molecule perturbation
Measurement: gene expression by L1000 assay

Increased expression (118):
1060P11.3, ABCG1, ACKR3, AKAP9, ANKRA2, ANKRD36B, APOD, ATP9A, BHLHE40, BTG1, CAMK2N1, CCNG2, CD55, CD9, CDKN1B, CEACAM5, CEACAM6, CLMN, COBL, CST1, CST3, CTSL, CYTH1, DEFB1, DNAJC12,
DUSP4, EFNA1, EIF3D, EIF3L, EIF4B, ENPP1, ENPP4, EPAS1, F2RL1, FOLR1, FOXO3, GALNT7, GCC2, GDF15, GLRX, GPR37, GRB10, H2AC6, H2BC5, HBP1, HES1, HMGA1, IER3, IFI27, IFITM1,
IGBP1, IQGAP1, IRS1, IRS2, KAT6B, KCNJ2, KCNMA1, KLHL24, KYNU, LCN2, LGALS3, LOC100272216, LXN, MAFF, MAP7, MEIS1, MGLL, MGST3, MLPH, MT1E, MT1G, MT1H, MT1HL1, MT1X, MT2A,
MTSS1, MVP, MYLIP, NBPF10, NET1, NFAT5, NR4A2, NSG1, PDLIM5, PERP, PIK3IP1, PLIN2, POLR1D, RAP1GAP, RETREG1, RETREG2, RGS10, RIOK3, RND3, RPL36, RPS27L, RSRP1, S100P, SAT1, SCGB2A1,
SECISBP2L, SELENOP, SH3BP4, SLC38A2, SORL1, SPDEF, STXBP2, SYNJ2, TBL1X, TFPI, TRIM2, TSC22D1, UBXN4, UBXN7, WASL, WDR45, ZKSCAN1, ZNF277

Decreased expression (89):
- CDCA3 (cell division cycle associated 3)
- USP14 (ubiquitin specific peptidase 14)
- CDC6 (cell division cycle 6)
- RAD51C (RAD51 paralog C)
- CDC42 (cell division cycle 42)
- MYBL2 (MYB proto-oncogene like 2)
- GPC3 (glypican 3)
- SKP2 (S-phase kinase associated protein 2)
- CDKN3 (cyclin dependent kinase inhibitor 3)
- CCNA2 (cyclin A2)
- LAGE3 (L antigen family member 3)
- PHGDH (phosphoglycerate dehydrogenase)
- ABAT (4-aminobutyrate aminotransferase)
- RRM2 (ribonucleotide reductase regulatory subunit M2)
- UBE2S (ubiquitin conjugating enzyme E2 S)
- SPP1 (secreted phosphoprotein 1)
- NCAPG (non-SMC condensin I complex subunit G)
- ELAVL1 (ELAV like RNA binding protein 1)
- POSTN (periostin)
- MFAP4 (microfibril associated protein 4)
- PBK (PDZ binding kinase)
- EZH2 (enhancer of zeste 2 polycomb repressive complex 2 subunit)
- JPT1 (Jupiter microtubule associated homolog 1)
- CDK1 (cyclin dependent kinase 1)
- TUBG1 (tubulin gamma 1)
- TRA2B (transformer 2 beta homolog)
- KPNA2 (karyopherin subunit alpha 2)
- MELK (maternal embryonic leucine zipper kinase)
- BAD (BCL2 associated agonist of cell death)
- LBR (lamin B receptor)
- PPIC (peptidylprolyl isomerase C)
- SPINK1 (serine peptidase inhibitor Kazal type 1)
- SUV39H1 (SUV39H1 histone lysine methyltransferase)
- FEN1 (flap structure-specific endonuclease 1)
- TUBB4B (tubulin beta 4B class IVb)
- IRAK1 (interleukin 1 receptor associated kinase 1)
- EFEMP1 (EGF-like fibulin extracellular matrix protein 1)
- SHCBP1 (SHC binding and spindle associated 1)
- ENO1 (enolase 1)
- PRKCA (protein kinase C alpha)
- SPC25 (SPC25 component of NDC80 kinetochore complex)
- CD24 (CD24 molecule)
- LMO4 (LIM domain only 4)
- GINS2 (GINS complex subunit 2)
- LUM (lumican)
- LTB (lymphotoxin beta)
- KIF20A (kinesin family member 20A)
- MKI67 (marker of proliferation Ki-67)
- ARPC5L (actin related protein 2/3 complex subunit 5 like)
- PLK1 (polo like kinase 1)
- PARP2 (poly(ADP-ribose) polymerase 2)
- FCER1A (Fc epsilon receptor Ia)
- SLC7A5 (solute carrier family 7 member 5)
- RFC2 (replication factor C subunit 2)
- ATAD2 (ATPase family AAA domain containing 2)
- DNAJA1 (DnaJ heat shock protein family (Hsp40) member A1)
- CYP1B1 (cytochrome P450 family 1 subfamily B member 1)
- SULF1 (sulfatase 1)
- MGP (matrix Gla protein)
- ITGA4 (integrin subunit alpha 4)
- DNA2 (DNA replication helicase/nuclease 2)
- TMEM97 (transmembrane protein 97)
- JCHAIN (joining chain of multimeric IgA and IgM)
- NEB (nebulin)
- FHL1 (four and a half LIM domains 1)
- PRPS1 (phosphoribosyl pyrophosphate synthetase 1)
- IGHD (immunoglobulin heavy constant delta)
- CCNE2 (cyclin E2)
- CCR2 (C-C motif chemokine receptor 2)
- LMNB1 (lamin B1)
- EBP (EBP cholestenol delta-isomerase)
- IDH3A (isocitrate dehydrogenase (NAD(+)) 3 catalytic subunit alpha)
- G0S2 (G0/G1 switch 2)
- HMGCS1 (3-hydroxy-3-methylglutaryl-CoA synthase 1)
- BIRC5 (baculoviral IAP repeat containing 5)
- PCCB (propionyl-CoA carboxylase subunit beta)
- S100A2 (S100 calcium binding protein A2)
- SMC4 (structural maintenance of chromosomes 4)
- SRSF3 (serine and arginine rich splicing factor 3)
- RTN1 (reticulon 1)
- HSPA1A (heat shock protein family A (Hsp70) member 1A)
- HBS1L (HBS1 like translational GTPase)
- HNRNPAB (heterogeneous nuclear ribonucleoprotein A/B)
- C1orf116 (chromosome 1 open reading frame 116)
- AK1 (adenylate kinase 1)
- CCND2 (cyclin D2)
- STMN1 (stathmin 1)
- SRSF7 (serine and arginine rich splicing factor 7)
- DCK (deoxycytidine kinase)

Gene set: BRD-K68174511_torin-2_SKBR3_24_h_0.04_um
